# RAB1A

Organism: Homo sapiens
Source: CM4AI KOLF21J CRISPRi Gene Perturbation Atlas, Harmonizome

Up-regulated genes (277):
ABCA13, ABCB11, ABCC3, ABCD1, ABCG2, ADAM8, ADGRE3, ADGRG3, AJM1, AKAP3, AKR1C2, ALB, ANKRD33, APOBEC3H, ARHGAP11A, ARHGAP20, ARHGEF33, ARID5B, ASB2, ASB6, ASB9, ASMTL, ASS1, ATP1A4, ATP6V0A1,
AWAT1, AZIN2, B3GNT3, BBC3, C11orf42, C7, CACNG5, CALCA, CALY, CCDC163, CCDC28B, CCL25, CCNA1, CCR6, CD164L2, CD8B, CDH10, CELA2B, CEMP1, CENPV, CFAP206, CFAP61, CHCT1, CHMP4A, CHRNG,
CIMAP1D, CLDN23, CLEC6A, CMKLR2, CNGB3, CNTNAP4, CORO6, CSF3R, CSMD3, CTF1, CTPS1, CTRL, CX3CR1, CXCL1, CYP51A1, CYRIB, DCAF12L2, DCAF4L1, DCLK3, DCST2, DNAJB7, DNAJC12, DNASE2B, DRC11L, DRD4,
DSPP, DUOXA1, ECM1, EDN1, EMP1, ENKUR, ENO3, ENTPD7, ERICH6B, ERMN, EXOC3, EXOC3L1, F7, FAM151A, FAM186B, FASN, FBXO40, FCGR2A, FGFR1OP2, FOSB, FOXP2, G0S2, GARIN4, GCKR, GCOM1,
GCSAML, GDAP1L1, GIPR, GJD2, GLP2R, GNG3, GOLGA6C, GPD1, GPR150, GPR78, GPX4, GRIK1, GRIN1, H2BC10, H3-7, H4C11, HAL, HAPLN2, HCN3, HCRTR2, HCST, HLA-DPA1, HMGCR, HTR1E, HTR2C,
HYAL3, IFIH1, IGSF22, IGSF8, IL33, IMPACT, IMPG1, IMPG2, INHBA, INVS, IRX5, KCNE1, KCNJ10, KCNK7, KCTD21, KLHL6, KLK6, KPNB1, KRABD1, KRT7, KYNU, LDLRAD2, LIMS4, LOC112694756, LPO,
LRRC32, LYG2, LYST, MAG, MAMDC4, MBLAC1, MED18, MINDY4B, MLC1, MOS, MR1, MS4A5, MST1, MSX2, MX2, MYH7B, NCAN, NCOA4, NECAP1, NFAM1, NHERF2, NLRP14, NOTCH2NLB, NOX3, NPFFR1,
NR2E3, NTRK1, NXPH3, OR13C5, OR2A1, OR4D1, OR52A1, OR52A5, OR56B4, OSBPL7, OSGEP, OSTN, OTUD6A, OVOL3, OXER1, PAGE4, PCDHA5, PCDHGB1, PCSK1, PDS5B, PJA2, PLCG2, PLN, POLK, PPP4R2,
PRELP, PREPL, PRKX, PROC, PROCA1, PRRG3, PWWP3A, RAG1, RASGRF1, RASSF5, RGN, RIF1, RNF128, RTBDN, SCN1B, SCT, SELL, SERPINB8, SERPINE3, SLC10A6, SLC22A14, SLC22A24, SLC22A6, SLC24A3, SLC25A2,
SLC2A13, SLC49A3, SLC6A3, SLC6A4, SLCO2A1, SMIM38, SPINK9, SPINT4, SPMIP6, SULT4A1, TACC1, TAFA4, TAS2R30, TCEA3, TDRD9, TEAD1, TEKTL1, TEX29, TEX38, TEX46, TEX52, THEM6, TLL1, TLR7, TMEM119,
TMEM132D, TMEM176B, TMEM200C, TMEM225B, TMEM234, TMEM238L, TMEM74B, TNFSF8, TP53AIP1, TRIM60, TXNL1, UBA7, UMODL1, UPB1, UPK1B, WDR64, WFDC9, WNT10A, ZACN, ZCCHC18, ZFP92, ZGLP1, ZMAT4, ZMYND12, ZNF408,
ZNF575, ZNF98
